Androgen Imtppe Jj 450 GSE115395 2
Homo sapiens, Enrichr library RNAseq Automatic GEO Signatures Human

Study: GSE115395
Set type: genes differentially expressed between conditions of a GEO RNA-seq study

Up-regulated or higher (250):
PTDSS1, GHR, CHRNA2, DBI, FDFT1, SNHG32, PLA2G5, ZNF595, TPT1, RPS26, DHCR24, NPM3, SLC43A1, IDH1, RPL5, OSTC, DDIT4, SLC1A4, SRPRB, SIGMAR1, NTNG1, CENPN, RPS11, TSC22D1, PPFIBP2,
ARSG, MPC2, MYO1B, DCTPP1, KLK2, SEC11C, RAB29, RPL31, OSBPL8, NPRL2, SPCS3, BEX2, RPS12, ARHGEF26, ABHD3, LDLR, SLC45A3, PNP, GCNT1, RP5-1187M17.10, ZNF32, AGTRAP, BTN3A3, SLC1A5, EIF4EBP1,
RPS3, SARS1, LPIN1, COMMD6, RPLP0, FBXL5, LRRC75A, STC2, RPSA, MBOAT2, CHPT1, TMEM170A, GTF3A, FAM174B, RPS6, PEX10, SC5D, DHCR7, PMAIP1, RFX6, CD274, ASAH1, ENDOD1, MPZL2, THBS1,
EEF1B2, RETREG1, AADAT, PNKD, TMEM223, EEF1A1, PCK2, ARL1, PRNP, AMD1, CAPN5, ADAM7, POLB, RPS17, NPC2, NDFIP2, GRIN3A, FKBP11, RPL22L1, MCTP2, KLK4, RPL11, SSR2, COX6C, CCNH,
RPS13, AIG1, RPS10, PAK1IP1, NKX3-1, SCD, KCNMA1, TMEFF2, ST6GALNAC1, ARG2, PPA1, MALT1, MCCC2, IFT57, CROT, UAP1, CNIH1, LSS, RAB6C-AS1, RPL24, TMEM87A, SLC7A11, ATF4, DNAJB9, RHOU,
LSM2, BBS4, CD47, TRPM8, GPX8, HOMER2, LNPEP, C1QBP, RPL32, RAB32, GOLM1, TMPRSS2, SERP1, ALG5, STK39, TFPI, SORD, RPL35A, RABGGTB, TPD52L1, HSPA13, TMEM141, HERPUD1, PSAT1, SDHD,
CCNB1IP1, SLC7A2, ELOVL5, CD63, ABCC4, ADAM11, RPS7, SLC6A9, TMEM14C, ZBTB16, PLPP1, TRIM2, RP11-572P18.1, HAX1, PRAC1, AZI2, B2M, DEGS1, EIF3E, NBPF1, PLPP5, FADS1, RPL34, DUXAP9, RSL24D1,
TOMM5, ASNS, FYRD1, RPS8, ACSL3, RDH11, RASSF3, CNIH4, RPS25, ACSL1, RPL26, EIF4A2, PPIB, AMACR, MSMO1, RPL9, C1orf116, GCSH, PRPS1, RCN1, SLC25A33, NDUFAF2, RNF114, RFK, GSTO1,
ANAPC16, CLGN, RNF41, EDA, KLK3, MMAB, PMEPA1, NIBAN1, SLC50A1, ANKH, NTAQ1, LIPA, USP43, TRGC1, C19orf48P, INSIG1, RPL14, RPL17, EIF3I, PTRH2, MTHFD2, BTN3A1, RAB4A, ELOVL7, MTHFS,
SLC16A1, TMEM267, SSR3, HILPDA, ASS1, UQCC2, MGST1, RPL13A, PSMA5, ATF3, RPS18, ZNF239, PDIA5, GUCY1A1, AKAP5, HINT1, STYXL2, SLC19A2, RPL41, LPAR3, GPR158, KCNN2, PIGH, NDUFA12, DNAJC10

Down-regulated or lower (250):
IGSF3, FLNA, YAP1, SELENBP1, GUSBP9, ZC3H13, FOXO3, DNMT3A, KDM6A, CHD6, AGO4, GASK1B, SEMA6A, VAV3, TRAF3IP2, PLD1, SMARCC2, OCLN, NFIA, TRIM56, TOP2A, PRR11, ATOSA, RFX3, SMARCA4,
PRRC2C, LGALS8, FAM168A, BUB1B, HIP1, EHMT2, PPP6R1, EDC4, CENPE, CDCA3, SUPT6H, GAB1, LRRC31, QSOX1, MAP3K9, CCNB1, KLHL24, KDM5B, CAMK2N1, ZC3H6, GTSE1, STON1, MMP16, SPTLC3, CNOT12,
FOXM1, MCL1, ARHGAP11A, EIF4G1, RIMS1, PLCB4, HDAC5, CRISPLD2, TJP2, HIVEP2, PRC1, MYH9, ARHGAP32, MAP4K4, OPRK1, TRIP12, SSBP2, PURA, ITPRID2, AMOTL2, MYH14, SPTAN1, RDH10, SAFB, TLE3,
FAM53B, ZBTB7B, NCAPD2, AR, COL5A2, TULP4, KIF14, CDC20, AURKA, NDC80, CDCA2, HNRNPA2B1, SNRNP200, BAG6, COBL, TP53INP2, KDM2A, TLE1, ERBB2, DDX6, C1orf115, TRPS1, PTTG1, TFAP2C, ASB1,
OTUD7B, H2BC21, ATL3, ABCA1, MAST4, NACC2, BCOR, TLN1, CPEB4, MYLK, MAML1, DDC, PCDH11X, RNF40, KIF11, TPX2, GAPVD1, TAPT1, SLC12A2, NEURL1B, SRGAP2, TXNIP, FOXK1, AMOTL1, ATP2B1,
BMF, SLITRK3, MARK2, ZKSCAN2, MARVELD2, GRB10, NATD1, KAT6B, PSD4, DLGAP5, KIF2C, ZBTB43, SUFU, FAM222B, HEXIM1, MYH10, SPAG5, HMMR, BOD1L1, MYO6, IFT81, MYRIP, ZNF609, KLF9, TACC3,
JMJD1C, PCDH11Y, ATP11C, MAN1A1, KIF5B, POMK, HNRNPUL2-BSCL2, SNRK, LASP1, GPR63, CHD4, TBX3, MTCL2, CDK5RAP2, EIF4G3, SLC22A23, DSE, SMC4, CLASP1, FOSL2, HNRNPU, ARHGAP10, C22orf46P, UGT2B15, TNRC6B,
WWP2, UPF1, ATF7IP, ZFP36L1, NET1, CSMD1, CENPF, SLC22A10, CCNF, DAPK1, ROCK1, PLK1, SI, DIDO1, ERBIN, NFIX, HNRNPUL2, TEAD1, TET2, PRRC2A, ASAP2, ITPR1, HOXC13, HNRNPM, DHX38,
POU2F1, PAK2, ANKRD28, FUBP1, ATP1B1, BUB1, RIN2, KIF20A, SACK1D, BCL9L, DYRK1A, CELSR2, KIF4A, MEX3C, CHD3, DENND1B, ZNF827, SORL1, TBC1D4, RELCH, CDK8, EHHADH, PKP4, KMT2E, QSER1,
PPP1R10, WAPL, ACTRT3, AGO1, ANP32E, ADGRG6, GTF2IP4, MKI67, ZNF462, ARID2, KDM5A, ZC3H4, USP54, FRMPD1, MAVS, LRRN1, INCENP, EGLN1, SENP6, MAP1B, ZSWIM6, SOX4, RSF1, NUMA1, C2CD3
